Organism: Homo sapiens
Source: Enrichr library LINCS L1000 Chem Pert
Set type: genes differentially expressed after treatment with a drug or compound
Resource: https://clue.io/

Up-regulated or higher (39):
ANKRD27, APOA1, ARID5B, ARPC4, ATG3, AURKA, CAPN10, CCDC30, CHRNB1, COMT, CPS1, CPS1-IT1, DAPK1, DAXX, DDB2, EDRF1, EIF2B3, FFAR2, FOSL1, FOXG1, FTH1P5, HERC6, HGF, LAMB4, NR1H2,
NTRK2, NUCB1, OPRM1, OR1D2, OXCT1, PSME2, RPN1, RREB1, SLC26A1, TFDP1, TMT1A, TNPO2, UFM1, XK

Down-regulated or lower (126):
AASS, ABCC6, ABCC8, ADAMTS8, AKAP9, AKR1B1, ALX3, AMACR, ANKRA2, ANO10, ANXA2P1, ANXA2P2, AQP1, ARHGAP33, ARHGAP35, ARMH3, ASIC2, ASRGL1, ATP6V0E1, BAHCC1, BCL2, BZW1, CACNB2, CCKBR, CCR9,
CD63, CDC16, CEP68, CLN5, CLTB, CLU, CMPK1, CNOT3, CNOT4, CSGALNACT2, CTNNA1, CYP39A1, DBI, DDX4, DLEC1, DPF2, DPT, EDA2R, EED, EID1, EN1, ENSA, ERC2, FASTKD5, GLUL,
GP2, GTF2E2, H2BC8, HAVCR1, HAX1, HBB, HTR3A, IFNA2, IGFBP1, IGLV6-57, IL21R, INPP1, INPP5B, IPO7, ITFG2, ITGA10, ITGA2B, ITGA5, KAZN, KLHL21, LDAH, MIA2, NCK2, NIPSNAP1, NOP16,
NOTCH2, NPEPL1, NPR2, NRG1, PAGR1, PHC1, PI3, PKLR, PLXDC1, PLXNA1, PODXL, POLR1HASP, POLR3F, PPIL2, PPP1R14B, PRX, REEP4, RFPL2, RFX1, RPA1, RPL18, RREB1, RTN3, SERPINB13, SIKE1,
SLC17A2, SLC22A1, SLC27A3, SLC38A6, SLC38A7, SLC3A2, SMNDC1, SNAPC3, SOD2, SPICE1, SPINK2, SPPL2B, SRC, SSTR3, TCF12, TNK2, TXNRD1, WASHC3, ZNF839, ZNF84, ZNF93, ZNHIT1, ZNRF4, ZP2, ZPBP,
ZRSR2

Gene set: CPC006 LOVO 6H-BRD-K54256913-10.0
